CPC006 VCAP 6H-BRD-A12409803-40.0
Homo sapiens, Enrichr library LINCS L1000 Chem Pert

Set type: genes differentially expressed after treatment with a drug or compound
Resource: https://clue.io/

Up-regulated or higher (43):
IL16, CFAP68, APOC4, DNAJC16, ITGB5, PRKCI, SHTN1, CYTH1, CUL4B, DDX31, ITGB3BP, AMDHD2, DPYD, CFH, APBB2, ZNHIT2, EHD2, ABCC6, ITPR3, ZNF783, NPRL3, ABHD6, TAX1BP1, PLS1, NCK2,
ZWINT, NPM1, ZNHIT6, AGO2, ATP11B, ASGR2, IGFBP1, NRF1, EPS15, DPM3, DPM2, BMP3, RAB27A, CCDC144A, PWP1, ITIH4, TRPM3, SORBS3

Down-regulated or lower (28):
CYP3A43, NQO2, MAPKBP1, PKLR, REEP5, SMNDC1, ELK4, REEP4, NPEPL1, HNRNPF, AKR1C1, CDKN2D, TNFRSF25, PLEKHH3, LPGAT1, GYS1, PCM1, RPA1, NIPSNAP1, OPLAH, MISP, RBM6, NUP133, ICAM3, AKT1,
BAHD1, NALF2, PROS1
